HDACi-9b Treated PBMCs From Friedreich Ataxia Carriers Vs Controls GSE30933
Mus musculus, Enrichr library HDSigDB Mouse 2021

Study: GSE30933
Set type: gene signatures collected for Huntington's disease research
Resource: https://www.hdinhd.org/

Genes (1161):
Aamdc, Abcb10, Abcc3, Abcc5, Abce1, Abhd12, Abhd16a, Abhd8, Abt1, Abtb1, Acadvl, Acat2, Accs, Ackr5, Acot7, Acp5, Actr6, Ada, Adam15, Adamtsl4, Adap2, Adck5, Adhfe1, Ado, Adora3,
Agap3, Aggf1, Aip, Aldh3b1, Alg13, Alg3, Alkbh3, Alox5, Als2cl, Alyreffm7, Amt, Ank3, Ankhd1, Anln, Ano10, Ap2s1, Apbb3, Aplp2, Apobr, Arap2, Arfgap2, Arhgap10, Arhgap12, Arhgap27, Arhgap30,
Arhgap33, Arhgap4, Arhgef11, Arhgef2, Arid3a, Arid5b, Arih1, Arl6ip1, Armcx2, Armcx4, Arpc4, Arrb1, Asah1, Asb1, Ascc2, Ascc3, Asf1b, Asgr2, Aspm, Aspscr1, Asxl2, Atad2, Atg16l2, Atg7, Atox1,
Atp2c1, Atp6ap1, Atp6v0a1, Atp6v0a2, Atp6v0b, Atp6v0c, Atp6v0d1, Atp6v1d, Aunip, Aurkb, Avpi1, Axl, B3gnt8, Bag6, Baz1a, Bbx, Bcap31, Bccip, Bcl11a, Best1, Birc6, Bloc1s5, Bmf, Bmi1, Bmp2k,
Brat1, Brca1, Brd4, Bri3, Bricd5, Brix1, Bscl2, Bub1, Bub1b, Bzw2, C1qbp, C1qtnf6, C5ar1, Cabin1, Cacna2d3, Calml4, Camk1, Camkk2, Capg, Capn3, Capza1, Card9, Casd1, Cat, Cav3,
Cbr3, Ccar2, Ccdc106, Ccdc120, Ccdc59, Ccdc71, Ccdc9b, Ccl25, Ccna2, Ccnb2, Ccnd2, Ccne1, Ccne2, Ccnh, Ccni, Ccs, Cct4, Cct8, Cd14, Cd163, Cd28, Cd300a, Cd300c, Cd300ld4, Cd300lf,
Cd33, Cd36, Cd38, Cd3e, Cd44, Cd9, Cdc123, Cdc20, Cdc25a, Cdc42ep4, Cdc45, Cdca2, Cdca3, Cdca5, Cdca7, Cdca8, Cdh23, Cdk1, Cdk12, Cdk5rap3, Cdk6, Cdkn3, Cdt1, Ceacam2, Celf6,
Cenpa, Cenpe, Cenpf, Cenpm, Cenpn, Cep135, Cep350, Cep55, Cerk, Ces4a, Cfap46, Cfap47, Cfl2, Cfp, Cggbp1, Chaf1b, Chd8, Chek1, Chrnb2, Chst13, Chst7, Cideb, Cinp, Ckap2l, Cldn15,
Clec11a, Clec3b, Clic6, Clip2, Clmn, Clns1a, Cmc2, Cmip, Cnn2, Cnn3, Cnot1, Cog1, Col6a2, Colec12, Commd8, Comt, Coq10b, Cox19, Cpne3, Cpsf1, Cr2, Crat, Creg1, Crtap, Csad,
Csf1r, Csnk1g3, Cstb, Cstf3, Ctnna1, Ctnnal1, Ctsa, Ctsd, Ctsl, Cuedc1, Cul5, Cwc25, Cygb, Cyp20a1, Cyp2s1, Cyria, Cysltr1, Cystm1, Cyth4, Dab2, Dagla, Daglb, Dazap2, Dck, Dctpp1,
Dcun1d1, Dcun1d5, Dcxr, Ddah2, Ddias, Ddrgk1, Ddx10, Ddx21, Ddx47, Dedd2, Def8, Dek, Dennd1c, Dennd5b, Denr, Dgcr6, Dhdh, Dhrs9, Diaph1, Dlgap5, Dlst, Dnajb12, Dnajb2, Dnajc9, Dock10,
Dok2, Dpep2, Dpep3, Dpm1, Dpm3, Dpp3, Dpp7, Drc2, Dscc1, Dtl, Dtnbp1, Dtx1, Duoxa1, Dusp12, Dusp14, Dusp23, Dusp4, Dync2i2, Dynlt2b, Dynlt5, Dyrk1a, E2f1, E2f5, E2f7, E2f8,
E4f1, Ebna1bp2, Edem2, Eef1akmt3, Eef1e1, Eepd1, Efemp2, Efhb, Ehd4, Eif2ak1, Eif3i, Eif4a2, Eif4ebp2, Eif4g2, Eif5a, Elf4, Elp2, Emilin2, Eml3, Emp1, Enpp4, Entpd1, Epc1, Epg5, Ephb2,
Epm2a, Epn1, Ercc6l, Erh, Etf1, Etfa, Etfdh, Ets1, Evi5l, Exo1, Exosc3, Exosc6, F5, Faap100, Fads3, Fam171a1, Fam193b, Fam3a, Fam50a, Fastkd3, Fastkd5, Fbln7, Fbxo2, Fbxo5, Fbxo7,
Fcgrt, Fen1, Fes, Fez1, Fgr, Fhl2, Fig4, Fip1l1, Fkbp11, Flad1, Flywch1, Foxm1, Frmd3, Frmd6, Frs3, Fuca1, Fzd2, Fzd3, Fzd9, G6pc3, Gaa, Gab3, Gabbr1, Galk1, Galr2,
Gas6, Gatad2b, Gbgt1, Gbp2b, Gbp5, Gbp7, Gemin2, Gfi1, Gfpt1, Ggnbp2, Gins2, Gins3, Glmp, Glo1, Gm2a, Gnas, Gne, Gnpda1, Gnpnat1, Gnrh1, Gorab, Gpbar1, Gpn1, Gpnmb, Gpr162,
Gpr171, Gpr35, Gpx1, Gpx7, Gramd1c, Grn, Gsdma2, Gstm2, Gstm4, Gtf2f1, Gtpbp4, Gypc, Gzmn, H2ax, H2az1, Hagh, Haspin, Hcst, Hdgfl3, Hexb, Hgh1, Hgs, Hjurp, Hk3, Hmgcl,
Hmmr, Hmox1, Hnrnpr, Homer3, Hoxb4, Hpdl, Hs3st2, Hsd17b14, Hsp90aa1, Hsp90ab1, Hspa14, Hspa1l, Hspa8, Hspa9, Hsph1, Hyal3, Id2, Id3, Ier5l, Iffo1, Ifi30, Ift38, Igflr1, Ikzf5, Il10,
Il12rb2, Il17rb, Il1f10, Il2ra, Il2rb, Il5, Impdh1, Ino80d, Insl3, Ints6, Ipcef1, Irf2bp2, Irf5, Itch, Itga5, Itgb5, Itk, Itpr1, Itsn1, Jaml, Jchain, Jup, Kat2a, Kcnma1, Kctd20,
Khdrbs1, Kif11, Kif14, Kif15, Kif20a, Kif23, Kif2a, Kif2c, Kifc2, Klhdc3, Klhl22, Kmt5c, Krt10, Krt72, Krt73, Lair1, Lamc3, Lamtor4, Laptm4b, Lcn12, Ldha, Ldlr, Lef1, Lemd3, Lgals1,
Lgals2, Lgals3, Lgmn, Lif, Lilra5, Lmbrd1, Lmbrd2, Lmna, Loxl3, Lpar6, Lpin1, Lrba, Lrch4, Lrrc28, Lrsam1, Lsm5, Lta, Ltbp2, Ltc4s, Ltk, Ltv1, Ly86, Lyl1, Lypla1, Lyrm4,
Lysmd2, Lztr1, M1ap, Macroh2a2, Mad2l1, Magee2, Mal, Man1b1, Man2c1, Map3k3, Map3k6, Map4, Map4k1, Mapk1, Mapk13, Mapk6, Marchf2, Marchf3, Marchf7, Marco, Mat2b, Matr3, Mbd6, Mcm10, Mcm2,
Mcm4, Mcm7, Mcoln1, Med12, Med25, Med27, Med4, Melk, Meox1, Mertk, Metrnl, Mettl16, Mettl27, Mettl5, Mff, Mfge8, Mfhas1, Mfsd6, Mgat1, Mgll, Mical1, Mks1, Mlph, Mmadhc, Mob3a,
Mpc2, Mpp1, Mrpl1, Mrpl11, Mrpl13, Mrpl3, Mrpl32, Mrpl43, Mrps10, Mrps17, Mrps33, Mrto4, Ms4a14, Msh6, Msl3, Msr1, Mtch2, Mthfd1, Mthfd1l, Mtmr1, Mtrr, Mtss1, Mvb12a, Myb, Mybl2,
Mycbp2, Mycn, Myh10, Myo18a, Myo1b, Myo1f, Myo7a, Myo9b, Nabp2, Naca, Nadsyn1, Nae1, Nagk, Nap1l1, Naprt, Nat8f6, Nbn, Ncapd3, Ncapg, Ncf4, Nck2, Ndc1, Ndfip2, Ndufb5, Neil3,
Nek1, Neto2, Nfix, Nfkbia, Nfkbid, Nfkbiz, Niban2, Niban3, Ninj1, Nip7, Nisch, Nlrp3, Nob1, Nod2, Nol12, Nol7, Nolc1, Nop16, Nop58, Noxa1, Npepl1, Npl, Npsr1, Nrbp2, Nrep,
Nrp1, Nrros, Nsg1, Nsun5, Nt5dc1, Ntn5, Nubp1, Nudt14, Nudt16, Nufip2, Nup155, Nup205, Nupr1, Nusap1, Ocel1, Ociad2, Ogfrl1, Oip5, Olfm1, Olig1, Oplah, Oprd1, Orc1, Osbpl1a, Osbpl7,
Osgin1, Otud4, Oxct1, P3h1, P3h3, Pacs2, Pacsin2, Paics, Paip2, Paqr4, Parp9, Parpbp, Parvg, Patj, Pax8, Pbk, Pced1a, Pcf11, Pclaf, Pcnp, Pcyt2, Pdcd10, Pdcd2l, Pdcd4, Pdcd5,
Pdhx, Pecam1, Pfkfb4, Pfn1, Pgap1, Pgm1, Phf20, Phf21a, Phykpl, Pi4k2a, Pi4k2b, Pidd1, Pigq, Pigw, Pilrb2, Pim1, Piwil2, Pkd2l1, Pkmyt1, Pla2g15, Pla2g4b, Plbd2, Plcb2, Plcd1, Pld3,
Pld6, Plekho1, Plekho2, Plk1, Plk4, Plod1, Plxdc1, Plxna3, Pmp22, Pms2, Pnkd, Pnma3, Pnpla7, Poc1a, Poglut3, Pole2, Pole3, Polq, Polr2b, Polr2c, Polr2d, Pomt1, Pop5, Pou2af1, Ppa1,
Ppfibp2, Ppif, Ppihl, Ppm1m, Ppp1cc, Ppp1r35, Ppp4r3b, Pram1, Prc1, Prdm14, Prg4, Prickle1, Prim1, Prkcd, Prlr, Psap, Psat1, Psip1, Psma2, Psma3, Psma4, Psmb2, Psmb3, Psmb9, Psmd11,
Psmd6, Psme1, Pstpip1, Ptk2, Ptk6, Ptma, Ptpn23, Ptpro, Ptrh1, Pttg1, Pttg1ip, Pum3, Pus7, Pycard, Pycr1, Pyroxd2, Rab10, Rab20, Rab24, Rab29, Rab2b, Rab31, Rab3gap1, Rab3il1, Rab4b,
Rad54l, Rapgef1, Rapgef6, Rasal1, Rassf2, Rassf4, Rassf7, Rassf8, Rbm15, Rbm39, Rbp7, Rcc1, Rcl1, Rcn3, Rdh10, Rdh5, Recql, Relb, Renbp, Rfc5, Rgl2, Rgs1, Rgs12, Rhog, Rims4,
Riox1, Ripk3, Rmnd5a, Rnase1, Rnase4, Rnase6, Rnaseh1, Rnf123, Rnf125, Rnf130, Rnf141, Rnf144a, Rnf145, Rnf166, Rnf216, Rnpep, Rora, Rpap2, Rpl27a, Rpl34, Rplp1rt, Rpp21, Rpp40, Rps6ka2, Rps6ka3,
Rps6kb1, Rps7, Rpusd4, Rraga, Rras, Rrm1, Rrm2, Rrp15, Rrs1, Rsbn1, Rsrp1, Rtn4r, Rusf1, Ruvbl1, S100a5, Sapcd2, Scaf4, Scamp2, Scarb1, Scnm1, Scnn1a, Sdad1, Sde2, Sdha, Sdr16c5,
Sdr39u1, Sds, Sdsl, Sec62, Selenoo, Sema4a, Senp6, Septin7, Serbp1, Serpine2, Serpinf2, Sfpq, Sft2d3, Sfxn1, Sfxn2, Sfxn3, Sgo1, Sgpp1, Sgsh, Sh2d4b, Sh3tc1, Sharpin, Shb, Shfl, Sigirr,
Sipa1, Sipa1l2, Ska1, Ska3, Slamf1, Slbp, Slc11a1, Slc11a2, Slc12a9, Slc15a3, Slc1a5, Slc23a2, Slc25a19, Slc25a34, Slc25a36, Slc26a11, Slc26a6, Slc27a1, Slc27a2, Slc27a3, Slc29a3, Slc2a8, Slc33a2, Slc35f2, Slc35f6,
Slc36a1, Slc37a2, Slc39a14, Slc43a2, Slc47a1, Slc5a3, Slc67a1, Slc7a1, Slc7a5, Slc7a7, Slc7a8, Slc8b1, Slk, Slx4, Smarcc1, Smc2, Smc3, Smc4, Smg1, Snapc2, Snhg11, Snrk, Snrpn, Snx24, Snx8,
Socs3, Sorbs3, Spata13, Spata20, Spc25, Spindoc, Spns1, Spon2, Spsb3, Sptan1, Srebf1, Srebf2, Srf, Srpk1, Srsf2, Ssc4d, Ssh3, Ssrp1, St6galnac4, St6galnac6, St8sia1, Stab1, Stag2, Stard8, Stat1,
Stil, Stim2, Stip1, Stmn1, Stmn3, Stn1, Strada, Strap, Strbp, Sub1, Sult1a1, Susd1, Suv39h2, Suz12, Syncrip, Syne2, Syne4, Sys1, Syt3, Szrd1, Taf15, Taf5l, Tagln, Taok1, Tap2,
Tapbp, Tbc1d2, Tbx4, Tcaf2, Tcf25, Tcirg1, Tcn2, Tedc2, Tent5c, Tesl2, Tfam, Tfb2m, Tfpt, Tfrc, Tgif2, Them6, Thrap3, Timd4, Timeless, Timm17a, Timm17b, Timp1, Timp2, Tipin, Tk1,
Tlr4, Tlr5, Tmc8, Tmed2, Tmem106c, Tmem115, Tmem120a, Tmem121, Tmem138, Tmem141, Tmem143, Tmem175, Tmem200a, Tmem205, Tmem219, Tmem234, Tmem237, Tmem255b, Tmem268, Tmem51, Tmem71, Tmem80, Tmem86a, Tmx2, Tnfrsf10b,
Tnfrsf1a, Tnfrsf1b, Tnfrsf21, Tnfsf13, Tnk2, Tnni2, Tnpo1, Tns1, Tomm20, Top2a, Top3b, Tpcn1, Tpcn2, Tpd52l2, Tpm2, Tpr, Tpra1, Tpx2, Tram1, Trem2, Trerf1, Trim3, Trim37, Trim44, Trim47,
Trim69, Triobp, Trip13, Trip6, Trmt1, Trnt1, Troap, Trpm4, Trrap, Tsc22d3, Tspan15, Tspan32, Tspan4, Tspan5, Tspo, Tspyl1, Tst, Ttc19, Ttc21a, Ttc27, Ttk, Ttyh2, Ttyh3, Tubb3, Tubg2,
Tubgcp6, Tut1, Twnk, Tyk2, Tyms, Tyrobp, Tysnd1, Uba7, Ube2c, Ube2d3, Ube2g1, Ube2j1, Ube2k, Ube2t, Ubr7, Uchl5, Ucp2, Uggt1, Uhrf1, Ung, Upk1b, Uqcr10, Uqcrh, Uri1, Uros,
Usf1, Usp13, Vamp1, Vat1, Vav2, Vbp1, Vcam1, Vcp, Vdac2, Vezf1, Vkorc1, Vma21, Vps28, Wdfy1, Wdr12, Wdr81, Wee1, Wnt10b, Xpo1, Ypel3, Ypel4, Ywhaq, Zbtb40, Zbtb46, Zbtb48,
Zdhhc7, Zfhx3, Zgpat, Zmiz1, Zmym2, Zmynd10, Znhit3, Zp3, Zwint, Zyx, Zzz3
